Experiment: CEBPG
Organism: Homo sapiens
Source: ChEA3 benchmark signatures
Content: genes that change after knockdown of a transcription factor in a lymphoblastoid line

Genes (600):
NFE2L2, DICER1-AS1, FAM20B, ABCA6, ATF4, RGMA, ATXN7L3B, STK36, EMP3, TM2D3, PRPF3, SLC3A2, MACROH2A2, HK1, PIGC, FBXO28, MIB2, ATP6V0E2, MIS18A, COMMD7, TFB2M, NIBAN2, LTAP1, NOLC1, TIGAR,
TRIM32, DNAJB9, SAT2, PIK3CA, RARS1, CIITA, IL4R, OTUD6B, C5orf15, UGT2B7, USP22, NUSAP1, TRMT44, SP110, TDRD7, FXYD5, LSM8, TMOD1, LRRC31, CNOT11, FAF2, NQO2, WDSUB1, LHFPL6, ZNF845,
ZNF786, BEX5, DENND10, BRAT1, ZBTB17, HOOK2, DEXI, ZMYM3, PEX6, ANKLE1, MAP1B, DNAJC13, GSPT2, RBCK1, NUDT22, AXIN1, POU2F2, ZNF768, CBS, MOK, FKBP15, ATL2, KLF2, USF2, DDIT3,
BAD, CDR2, ATP6V1A, OXTR, KARS1, NDUFA6, NECAP2, RNF123, FAM168B, CCN2, CHST10, ZNF84, RBM3, B3GALNT1, SIRT5, ZBTB32, PADI4, SH3BP1, RAB1B, BRF2, GEN1, AGMAT, IQGAP1, TMEM108, KDM3B,
KRTAP10-11, ANG, FAM161A, B3GNT2, STXBP4, LINC03040, TRAF1, CALR, KCTD6, PPP2R1A, RGS2, SUOX, EFCAB11, VPS26C, CA5B, NELFB, CXCR5, C6orf89, OSTM1, LAMTOR5, FERRY3, RASGRP3, GPAM, MLST8, SERPINB9P1,
PSAT1, N4BP2, TBC1D10B, RAB8A, APEX2, NFAT5, ZFYVE27, TBCK, TPD52L2, SKI, SYT11, SNORD6, C1orf122, TRIR, TNFSF9, C1GALT1C1, VAC14, GAB2, GSTTP2, SLC39A14, DSC3, ZNF692, CACFD1, PCDHA11, CLEC17A,
PLEC, ACAD8, RAD51C, UBE2V1, EDEM2, USP5, MGAT1, TMCO1, HLA-DPB1, INPP4B, CEP78, EPHB1, ZNF275, MRPL52, RASA1, PMF1, CMBL, PTCH1, COX7C, CLCN3, SSH1, TSC22D2, PTDSS2, SV2A, MARCHF7,
GALK1, CD68, PARP14, MIR586, DOLK, RBM17, AKAP13, NR1H2, ADM2, PPP1R16B, PSMD3, GLUD1, METTL1, CYSTM1, RNF10, EXOC7, PBX3, IFI16, SCAMP2, UQCC4, GRAP, CMTR1, DNASE2, CPN2, HMGN1,
AASDHPPT, PTPRK, CAMK2G, RAE1, SPACA9, SCNN1D, BSPRY, PRNP, IL27RA, GRINA, JMJD1C, NISCH, BCAR3, B9D1, TIPE3, GCNT2, ATXN7L3, MRPS34, CLK1, SLAMF1, HDHD5, TSPAN31, ACSL4, WDR18, INO80B,
ARG2, MIDN, KLHL18, ASTN2, FERMT2, SLC2A3, MAP3K11, SH3PXD2A, ZNF232, SNORA70C, FLRT3, IQCK, ZNF438, PRAF2, FAM3A, LRRC4C, EXOC4, SEC61A1, ST7L, GPD1L, PUF60, PEX1, ATP1A1, VAMP2, IFT122,
AP1S1, NPLOC4, FBXO10, INHBE, GFM2, KIAA0930, ATXN1, SMC1A, RDH11, LINC02900, TRPC4AP, SNORD89, ABRACL, CD2AP, C2CD5, STAMBP, ZNF384, CHCHD7, SH3GL1, AMD1, TXN2, TMED10, ADCK2, TCAIM, TWF2,
ZBTB48, SPATS2, RNF138, RAB30, GNGT2, LAS1L, RALB, NSG2, WBP4, TNFSF15, MMS19, DCP1A, ACP1, MED4, TRMT61A, TPK1, IGFBP4, RPL8, ACSL3, RFNG, ZBTB44, ATP2C1, HMOX1, PSAP, MRPL38,
AGPAT2, NAB1, RHBDD2, DHRS2, CASP2, EIF2AK3, USF1, ITPK1, PTP4A1, ZBTB3, MTHFD2, KTN1, C9orf40, GAK, RNF24, SLC25A28, DNAJC10, RBL1, SOX9, CNOT1, NSMCE4A, ACOT13, B2M, ATP6V0A2, UCHL5,
SLC61A1, YWHAH, CHAC1, BMAL2, ATF7IP2, UBOX5, ADPRH, COPS6, ELF1, CCND2, LCK, ACADVL, SLC25A46, MCM7, CMPK2, TRPV2, SMAD5, ASS1, SLC35A4, EGOT, ZNF740, DKFZP586I1420, CLDN12, IRAK1BP1, DEAF1,
FBXO7, MAP1LC3A, DDRGK1, ZSCAN16, STIM1, ZC3H15, TLK2, NOL4, TNIK, DSC2, SNX1, TMEM208, PCK2, PPARG, LCMT2, CBFA2T2, NHLRC3, ZFP1, LIPA, SEMA7A, ICAM1, HEXIM1, DHPS, CD22, FIGNL1,
HECTD1, PTRH2, PAQR8, SRC, RIN1, TTC27, FHIP1B, PDXDC1, RAD50, C1orf115, OCIAD2, KLHL5, CBR1, SNX5, BTBD1, SUSD5, EXT2, ADAM9, TOLLIP, SLC37A1, ANKRD33, GCHFR, GGTLC1, SLC26A6, AUTS2,
HUS1B, NMI, MARK3, TMED1, DNAJC27, MIR1228, GMPPA, KRT18, UBTD1, ZNF483, INTS15, SAP130, CCDC171, CHRNA5, RBM14, STK10, SNX30, FBXW9, SND1, ZBTB22, DACT1, ANAPC13, CYTH1, TESK2, NCK2,
ASCC1, MYADM, PAAF1, EXO1, CD244, CYC1, PGP, SERPINE2, ZKSCAN4, GLS2, RPS15, PACS1, FLVCR1-DT, LAMTOR1, ALDH4A1, USP3, ALOX5AP, EID1, FTSJ1, SBNO2, HYAL2, LCE1B, CTBP2, RSRC2, SHOC2,
GHITM, TMEM184B, SMAP2, NDUFAF2, DPP3, TPI1, TMEM273, CEBPG, SH3YL1, KIZ, RPS19BP1, KIAA1586, B4GALT7, GOT1, LINC01102, BET1L, RBM4B, SPCS3, STAT1, MTMR2, UNC50, EPSTI1, PDGFD, KDM2A, NRBP2,
BAX, MIR607, SAT1, FN3KRP, SH3GLB1, ATOSB, RSL1D1, HLA-DRA, CENPK, MED17, HLA-DOB, MYO1E, ERLIN2, TXNDC12, PLAA, FAABTP, KIF7, RMDN3, MZF1, GSDMB, ENOPH1, FAM30A, ZZZ3, NDST1, COPS8,
PAPOLA, PPIG, ABRAXAS2, ANXA2R, ABCB4, ENPP2, UBE2N, STAMBPL1, DPY19L1, TMEM17, SPATA7, CLDN20, GATB, DENND6B, CTH, TNRC6B, LMNB2, MGLL, ZW10, CDH1, JADE1, HMSD, CDK5RAP2, HSPA8, ZNF473,
RPUSD3, MRPL42, TBC1D20, CLINT1, FBRS, RPL19, PRKAR2A, CDH16, EIF3L, POLR2G, TMPO, PLIN2, XPA, SLF1, XPOT, P3H2, SLIT2, ABCD1, ZNF883, CEP170, ATP2B4, C3orf38, NSUN6, RPRD1A, NCK1,
NIPA1, SYNE2, LGALS1, UBE4A, MGAT4A, PTDSS1, PLEKHF2, SENP1, SRP72, MILIP, CHMP4A, ACOT8, RILPL2, ZNF446, SCYL1, ZNF559, ERICH3, IFI6, IKZF2, UBB, HTT, SVBP, MTMR6, DHX35, GADD45A,
BAMBI, NRIP3, SMG6, PTMS, KYAT1, SNRPB, MGRN1, EXOSC5, PHF20, STX10, DUSP5, CYTH3, CEBPB, RCHY1, XPNPEP1, NICOL1, COMMD2, XPO1, ARPC4, HLA-DPA1, GNB2, ZMYM2, HYOU1, PLP1, ZNF75A
